Set: Crizotinib (hydrochloride)_SW 1088
Species: Homo sapiens
Database: Harmonizome dataset Tahoe Therapeutics Tahoe 100M Perturbation Atlas
Description: Crizotinib (hydrochloride) perturbation in SW 1088 cell line (Tahoe Therapeutics)
Set type: drug perturbation
Association: gene-drug perturbation associations by differential expression of gene following drug perturbation
Measurement: gene expression by RNA-seq

Increased expression (100):
- FN1 (fibronectin 1)
- MYH9 (myosin heavy chain 9)
- VIM (vimentin)
- NPM1 (nucleophosmin 1)
- BHLHE40 (basic helix-loop-helix family member e40)
- SERINC1 (serine incorporator 1)
- EFNA5 (ephrin A5)
- HNRNPA1 (heterogeneous nuclear ribonucleoprotein A1)
- CALR (calreticulin)
- RABGEF1 (RAB guanine nucleotide exchange factor 1)
- RBM25 (RNA binding motif protein 25)
- PDIA4 (protein disulfide isomerase family A member 4)
- COL4A2 (collagen type IV alpha 2 chain)
- ERRFI1 (ERBB receptor feedback inhibitor 1)
- FLNA (filamin A)
- TBC1D8 (TBC1 domain family member 8)
- CANX (calnexin)
- IGF2R (insulin like growth factor 2 receptor)
- CDH11 (cadherin 11)
- GSE1 (Gse1 coiled-coil protein)
- WDR33 (WD repeat domain 33)
- PPP1R15A (protein phosphatase 1 regulatory subunit 15A)
- G3BP2 (G3BP stress granule assembly factor 2)
- TNRC6A (trinucleotide repeat containing adaptor 6A)
- RPL3 (ribosomal protein L3)
- SOD2 (superoxide dismutase 2)
- CAPZA2 (capping actin protein of muscle Z-line subunit alpha 2)
- GOLGB1 (golgin B1)
- TANC1 (tetratricopeptide repeat, ankyrin repeat and coiled-coil containing 1)
- EIF2AK3 (eukaryotic translation initiation factor 2 alpha kinase 3)
- DLGAP4 (DLG associated protein 4)
- DDX3Y (DEAD-box helicase 3 Y-linked)
- RAB7A (RAB7A, member RAS oncogene family)
- APP (amyloid beta precursor protein)
- COL1A2 (collagen type I alpha 2 chain)
- PALM2AKAP2 (PALM2 and AKAP2 fusion)
- UBR4 (ubiquitin protein ligase E3 component n-recognin 4)
- SQSTM1 (sequestosome 1)
- RAB10 (RAB10, member RAS oncogene family)
- PTBP2 (polypyrimidine tract binding protein 2)
- CLDN12 (claudin 12)
- OGFRL1 (opioid growth factor receptor like 1)
- LAMB1 (laminin subunit beta 1)
- ANO6 (anoctamin 6)
- PTPN12 (protein tyrosine phosphatase non-receptor type 12)
- CHMP4B (charged multivesicular body protein 4B)
- ITPR1 (inositol 1,4,5-trisphosphate receptor type 1)
- EPS8 (EGFR pathway substrate 8, signaling adaptor)
- VIRMA (vir like m6A methyltransferase associated)
- APLP2 (amyloid beta precursor like protein 2)
- WASF2 (WASP family member 2)
- SBNO1 (strawberry notch homolog 1)
- GANAB (glucosidase II alpha subunit)
- COL6A1 (collagen type VI alpha 1 chain)
- PAG1 (phosphoprotein membrane anchor with glycosphingolipid microdomains 1)
- CNBP (CCHC-type zinc finger nucleic acid binding protein)
- MMP14 (matrix metallopeptidase 14)
- ATP13A3 (ATPase 13A3)
- DCAF13 (DDB1 and CUL4 associated factor 13)
- SFTPA2 (surfactant protein A2)
- ZNF143 (zinc finger protein 143)
- CNOT8 (CCR4-NOT transcription complex subunit 8)
- EDIL3 (EGF like and discoidin domains 3)
- HECTD4 (HECT domain E3 ubiquitin protein ligase 4)
- PITPNC1 (phosphatidylinositol transfer protein cytoplasmic 1)
- RND3 (Rho family GTPase 3)
- CUL4A (cullin 4A)
- TM4SF1 (transmembrane 4 L six family member 1)
- TAF15 (TATA-box binding protein associated factor 15)
- ABI1 (abl interactor 1)
- LSAMP (limbic system associated membrane protein)
- NACA (nascent polypeptide associated complex subunit alpha)
- UHRF2 (ubiquitin like with PHD and ring finger domains 2)
- ATP2C1 (ATPase secretory pathway Ca2+ transporting 1)
- LITAF (lipopolysaccharide induced TNF factor)
- ZNF451 (zinc finger protein 451)
- FTL (ferritin light chain)
- ELL2 (elongation factor for RNA polymerase II 2)
- ALK (ALK receptor tyrosine kinase)
- RELCH (RAB11 binding and LisH domain, coiled-coil and HEAT repeat containing)
- ERN1 (endoplasmic reticulum to nucleus signaling 1)
- ACVR1 (activin A receptor type 1)
- STX18 (syntaxin 18)
- KDM5C (lysine demethylase 5C)
- THRAP3 (thyroid hormone receptor associated protein 3)
- TRPS1 (transcriptional repressor GATA binding 1)
- ACTR10 (actin related protein 10)
- SLC38A2 (solute carrier family 38 member 2)
- ELOF1 (elongation factor 1)
- CLIC4 (CLIC family member 4)
- TP53BP1 (tumor protein p53 binding protein 1)
- TMEM184B (transmembrane protein 184B)
- MICU1 (mitochondrial calcium uptake 1)
- UBQLN1 (ubiquilin 1)
- IGFBP5 (insulin like growth factor binding protein 5)
- CALCOCO2 (calcium binding and coiled-coil domain 2)
- FRMD4B (FERM domain containing 4B)
- WWTR1 (WW domain containing transcription regulator 1)
- GFPT1 (glutamine--fructose-6-phosphate transaminase 1)
- NUFIP2 (nuclear FMR1 interacting protein 2)

Decreased expression (100):
GAPDH, ZC3HAV1, TIMP3, IGFBP3, HLA-B, MT2A, ENO1, TMSB10, RTN4, NRXN3, TGFBI, TENT5A, B2M, LOX, PHLDA1, SERPINE1, COL1A1, EGR1, ROBO1, ESYT2, AP3B1, SPARC, SPAG9, EGFR, PDIA3,
MARCKS, KMT2C, CHD9, FTH1, USP34, ZNF395, CALD1, HSP90AA1, HIP1, TPM1, TFPI, POTEF, IMMP2L, CDK6, MBD5, LGALS1, PSD3, HYCC1, STC1, NR3C1, ANKIB1, ADM, SERPINE2, AGAP1, DPYD,
ANKRD12, EIF1, CALU, CYP1B1, GLIS3, IL6, CADM1, PDPK1, RAD51B, PTPN14, NAV1, SLC25A37, ACTG1, MAP4K4, PNRC1, RBPJ, ERO1A, HMGA2, ITGB1, RAI14, SYNPO, ADAM9, MEF2A, RAB1A, PRRC2C,
PDE10A, YWHAB, EXOC4, RPL36, KIF13A, ESCO1, UBR3, BBX, RPS6, QKI, C1D, BABAM2, KLF7, ATXN1, MYOF, VEGFC, P4HA1, TBL1XR1, DLG1, FAM3C, KDM6A, MAP1B, ASCC3, HNRNPC, ARPC5
